Organism: Homo sapiens
Source: Enrichr library Diabetes Perturbations GEO 2022
Set type: genes differentially expressed in disease samples or models against controls
Resource: https://appyters.maayanlab.cloud/#/Gene_Expression_T2D_Signatures

Up-regulated or higher (197):
ACAA2, ACACA, ACAD11, ACADL, ACADM, ACADVL, ACLY, ACOT4, ACOX2, ACSL1, ACSM3, ADCY10, ADIPOQ, ADPRHL1, ADTRP, AGPAT2, ALB, ALDH3B2, ANGPTL8, APOB, APOC1, APOC3, ART1, ASPG, BCL2L10,
C1RL, CAMP, CAV2, CD36, CDKN2C, CHPT1, CHST13, CIB2, CIDEA, CIMAP1C, CLDN7, CLIC5, CMBL, COX7A1, CPN2, CPT1B, CRTAC1, CSPG4, CSRP3, DCLK3, DDI2, DECR1, DGAT2, DIO2, DMRT2,
DNMT3L, DPYD, ECHDC3, ECI1, ELANE, ELOVL3, ELOVL6, ENPP3, EPHX2, ETFDH, FABP2, FABP3, FAM110C, FASN, FBP2, FOSB, GBE1, GCK, GDF5, GHR, GLB1L2, GPAM, GPD1, GPR152, GPX8,
GYS2, HADH, HADHB, HDHD3, HEBP2, HEPHL1, HGF, HIBCH, HK2, HNMT, HOXC11, HP, HSPB7, IGFALS, IMMP2L, INSIG1, KCNA5, KCNJ14, KLB, KLF14, KLHDC7A, KRT36, KRT79, KRT8, LCTL,
LEP, LMOD2, LPAR4, LRRIQ3, LRTM1, LYPLAL1, MAB21L2, MAL2, MB, ME1, MEST, MGAM, MGST1, MOGAT1, MOGAT2, MOXD1, MPZL2, MRAP, MSTN, MYH1, MYL3, MYOM3, MYOT, NPR3, NT5C1B,
ORM1, OTOP1, OXTR, PAQR9, PARM1, PCK1, PDK4, PHLDA3, PHOSPHO1, PLD6, PLIN1, PLIN5, POLN, PON1, PON3, POPDC2, PPARA, PPARG, PPP1R3B, PPP1R3C, PRKAR2B, PRTN3, PTAR1, PTCH2, PTGER3,
PTGES, PYGL, RASD1, RETSAT, ROPN1L, RTN4RL2, RXRG, SACK1A, SDSL, SEC14L4, SGCD, SGCG, SH2B2, SLC25A1, SLC25A48, SLC27A2, SLC2A4, SLC2A5, SLC36A2, SLC44A3, SLC47A1, SLC6A13, SMPX, SMTNL1, SORBS1,
SPATA17, STMND1, SUCNR1, SUGCT, SYCP3, THRSP, TINAG, TMEM102, TMEM120B, TMEM179, TMEM37, TMEM45B, TMEM53, TMEM79, TOPAZ1, TPH2, TRPV1, TSHR, TSPAN18, UCP1, UCP3, USP43

Set: GSE149468 Fasting-12Hrs Mm Posterior-SubcutWAT
Study: GSE149468
